Gene set: SLC6A2
Species: Homo sapiens
Database: Harmonizome dataset LINCS L1000 CMAP CRISPR Knockout Consensus Signatures
Description: solute carrier family 6 (neurotransmitter transporter), member 2. This gene encodes a member of the sodium:neurotransmitter symporter family. This member is a multi-pass membrane protein, which is responsible for reuptake of norepinephrine into presynaptic nerve terminals and is a regulator of norepinephrine homeostasis. Mutations in this gene cause orthostatic intolerance, a syndrome characterized by lightheadedness, fatigue, altered mentation and syncope. Alternatively spliced transcript variants encoding different isoforms have been identified in this gene.[provided by RefSeq, Feb 2010] (NCBI Entrez Gene Database, 6530)
Link: https://ncbi.nlm.nih.gov/gene/6530
Set type: gene perturbation
Association: gene-gene associations by differential expression of gene A following perturbation of gene B
Measurement: gene expression by L1000 assay

Increased expression (246):
GLUL, CXCL14, CD36, LMO2, A2M, GPM6B, PTK2, CXCL12, SFRP1, ENO2, FGFR3, GANAB, SORD, FUCA1, NUCKS1, PTCH1, TNFSF10, HEY1, FCGBP, GZMA, FABP4, CD93, LTF, CD40, LEF1,
ZDHHC6, TCIM, SLC26A2, CLU, OLFM1, SELENOP, LAMP3, CSRP2, GATM, TAF9B, DHRS11, ALDH1A3, LCP1, MMP12, TARBP1, CCNA2, ATF3, TGM2, CSGALNACT1, ADD3, LRP4, BDH2, SIRT3, THBD, TSPAN7,
NTRK2, PRKDC, PRKCA, HBB, NRN1, CXCL1, NDRG3, CCNF, PBX1, BBOX1, TIMELESS, CNN3, ALDH5A1, TNC, HMGB1, SPARCL1, SERPINI1, SYNE2, PDE4B, FKBP5, COPS7A, PIK3R1, IL2RG, MRTFB, TRAPPC3,
RARRES1, KIF20A, IMPDH2, CHKB, SCAMP1, BTG3, LIG1, MCAM, MAL, PALMD, ATP1A1, GPX1, MSX1, HNRNPA3, ICAM2, MT1E, SATB2, MLEC, UNC13B, GNG11, NFIB, RDX, MMD, TCTA, DEFB1,
ARID4A, NES, DHFR, NFAT5, TTC3, MPPED2, EAPP, WWOX, CXCL8, MAOA, RBMX, AGT, HSD17B4, GNA13, PJA2, SPARC, ST6GAL1, RAB13, SPTBN1, CYFIP1, EFNB2, RGCC, ADIRF, ANXA1, ITGA6,
PTPRZ1, GCLC, PRPF4, FABP5, BCLAF1, SLC39A8, RAD23B, ACSL5, EML4, C11orf71, HDAC6, CDH5, LRIG1, DLGAP5, PRKCB, MRPL19, C3, STAT5B, IGFBP5, ADGRA3, SMARCA4, PLSCR1, GIMAP5, MED22, TMEM106B,
GPD1L, LHFPL6, IFI44L, SERPINB9, ACP6, KIF15, PITPNC1, C1orf115, RFC5, DNMBP, ANKRD17, OPA1, MTMR4, GOLIM4, ARHGAP29, GPM6A, ZNF266, ADARB1, PIP, FAM3C, LGALS1, LANCL1, GLG1, POLA1, MT1X,
LYPLA1, KCNN4, NDRG2, RGS5, PLP1, MGP, PDE8B, CHN1, DDHD2, NBPF10, TUBB2A, SORL1, SRSF1, ERGIC2, EGR3, SKAP2, CLSTN1, PSMB8, CD200, SLC16A1, CCL14, CLDND1, MPP1, ZBTB18, ARMCX2,
TBL1X, CS, TOP2A, SLC5A6, PGAP3, PLAT, AKAP7, MAP2K6, IFI27, HP, PSRC1, CPVL, BCL2A1, TMT1A, LMNB1, ERAP2, GTF2I, CHST2, PRAME, ITPR1, NCOA1, CTNNA2, TNFSF13B, RRM1, TUBA1A,
MYBPC1, PDE4D, ARHGDIB, FABP1, RBL2, KIF5C, PRUNE1, PSIP1, PRF1, MDC1, RASSF2, PLGRKT, SUCLG2, ID4, ADH1B, CA2, LAPTM5, DIAPH2, IDI1, ANPEP, PTBP3

Decreased expression (231):
CHAC1, HSPA1A, PLAAT3, AMIGO2, SLC38A1, TM4SF1, ASS1, EEF1A2, CRYAB, PDZK1IP1, KLK5, DCN, CHIC2, GULP1, CD55, IFIT1, MMP1, ADO, FST, HSPB8, MIR22HG, CRISP3, THBS2, COMP, ECM1,
SLC38A2, DNAJA3, IRF7, CHI3L1, SERPINB2, USP7, GLOD4, G0S2, ISG15, NDRG1, HMOX1, IFI6, CLTB, KRT19, MX1, CDKN1A, HSPA6, SFRP4, IFIT3, TFPI2, AKR1C2, MVP, RTN2, ARMCX1, MFAP5,
LCN2, CRCT1, TFRC, TFF2, SCGB2A2, AZGP1, CILP, IER5, STC2, PXDN, SGK1, CYB5A, GREM1, CITED2, TPSAB1, LAMP5, SST, BEX4, KRT23, FILIP1L, GATA6, KLK10, RFTN1, AKR1C1, BICC1,
THBS1, GADD45A, TNNT1, AKR1C3, CKS2, PHLDA2, TM9SF3, SCGB1D2, MAP7, FGFR1, RSAD2, AMOTL2, LY96, KRT7, PERP, MBL2, PPP1R15A, INHBA, TIMM22, UPP1, BTF3P11, P3H2, ASNS, PYCARD, ADIPOQ,
ADM, LY6E, PDGFRA, DDIT3, POLR2D, CCNG2, VTCN1, RECK, ASPN, STEAP3, PAWR, KLK11, S100A8, SHB, SUPV3L1, HOPX, TAX1BP3, LGALS4, PMAIP1, HSD17B2, PTP4A3, LMCD1, RHOD, CASP10, RABGGTB,
HK2, THBS4, COL10A1, PLEKHM1, CLEC3B, SOWAHC, PLK2, EPS8L1, SGCE, PROM1, TUFT1, NXN, TIMP2, CST6, S100A12, DENND1B, GAS6, IL32, SPON2, HTRA1, RRAGC, EVI2A, VNN1, ME1, CEMIP,
SCGB2A1, MTA1, KLK7, DPP4, HBD, SPINK1, UCHL1, SMC1A, TGM1, BAD, GLS, FTH1, ETFA, PPIF, CTSE, PRSS3, TOB1, PPL, WTAP, RRAD, MINK1, ABCA8, MMP3, RAB32, IFRD1,
DAPK1, SLCO3A1, RAP1GAP2, NUPR1, TXNIP, H2AC6, ABCC3, SLPI, CHGB, MICAL2, AKR1B10, TM4SF4, ANK2, LAT2, CGA, CAVIN3, TXNDC9, EPHA2, IPO13, TES, DSE, SLC35D1, RXRA, ITPR3, MX2,
CRABP2, TNIP1, ABHD2, GSTM3, CKM, HSPA2, PHACTR2, RABAC1, SPINT1, POLDIP2, LRRC15, EIF1AX, H2BC12, KRT8, ARID1A, AOC1, VCAM1, GDPD3, ATG101, TUBA4A, PLIN1, GAS1, SLC2A1, TNFAIP6, RND3,
KLK6, ECM2, F2RL1, SCG5, GPX3, IGFBP6
